Organism: Homo sapiens
Source: Harmonizome dataset Tahoe Therapeutics Tahoe 100M Perturbation Atlas
Set type: drug perturbation
Association: gene-drug perturbation associations by differential expression of gene following drug perturbation
Measurement: gene expression by RNA-seq

Increased expression (100):
- FRMD4A (FERM domain containing 4A)
- MYH9 (myosin heavy chain 9)
- SERPINE1 (serpin family E member 1)
- IGFN1 (immunoglobulin like and fibronectin type III domain containing 1)
- NDRG1 (N-myc downstream regulated 1)
- SPTBN1 (spectrin beta, non-erythrocytic 1)
- KCNMA1 (potassium calcium-activated channel subfamily M alpha 1)
- TPM3 (tropomyosin 3)
- PABPC1 (poly(A) binding protein cytoplasmic 1)
- ANKRD11 (ankyrin repeat domain 11)
- CD44 (CD44 molecule (IN blood group))
- B2M (beta-2-microglobulin)
- SPARC (secreted protein acidic and cysteine rich)
- PAX8 (paired box 8)
- CALR (calreticulin)
- HNRNPA1 (heterogeneous nuclear ribonucleoprotein A1)
- PPP1R15B (protein phosphatase 1 regulatory subunit 15B)
- MSN (moesin)
- ABTB2 (ankyrin repeat and BTB domain containing 2)
- FAT1 (FAT atypical cadherin 1)
- NRIP1 (nuclear receptor interacting protein 1)
- ATP13A3 (ATPase 13A3)
- PTK2 (protein tyrosine kinase 2)
- ARRDC3 (arrestin domain containing 3)
- CMIP (c-Maf inducing protein)
- P3H2 (prolyl 3-hydroxylase 2)
- PALM2AKAP2 (PALM2 and AKAP2 fusion)
- UBA6 (ubiquitin like modifier activating enzyme 6)
- SMAD3 (SMAD family member 3)
- GPC6 (glypican 6)
- SET (SET nuclear proto-oncogene)
- FNDC3B (fibronectin type III domain containing 3B)
- RUNX1 (RUNX family transcription factor 1)
- KLF7 (KLF transcription factor 7)
- SEPTIN9 (septin 9)
- GLS2 (glutaminase 2)
- LAMC1 (laminin subunit gamma 1)
- RND3 (Rho family GTPase 3)
- SP3 (Sp3 transcription factor)
- ANKRD33B (ankyrin repeat domain 33B)
- TRIO (trio Rho guanine nucleotide exchange factor)
- PTPRJ (protein tyrosine phosphatase receptor type J)
- NAV2 (neuron navigator 2)
- CRIM1 (cysteine rich transmembrane BMP regulator 1)
- YWHAQ (tyrosine 3-monooxygenase/tryptophan 5-monooxygenase activation protein theta)
- ADAM9 (ADAM metallopeptidase domain 9)
- ETV6 (ETS variant transcription factor 6)
- TNRC6A (trinucleotide repeat containing adaptor 6A)
- CADM1 (cell adhesion molecule 1)
- DNAJB6 (DnaJ heat shock protein family (Hsp40) member B6)
- RPL3 (ribosomal protein L3)
- PCMTD1 (protein-L-isoaspartate (D-aspartate) O-methyltransferase domain containing 1)
- BNC2 (basonuclin zinc finger protein 2)
- WAC (WW domain containing adaptor with coiled-coil)
- ADAM17 (ADAM metallopeptidase domain 17)
- LOXL2 (lysyl oxidase like 2)
- NRP2 (neuropilin 2)
- CHST11 (carbohydrate sulfotransferase 11)
- RPS12 (ribosomal protein S12)
- PFN1 (profilin 1)
- NR3C1 (nuclear receptor subfamily 3 group C member 1)
- MBNL2 (muscleblind like splicing regulator 2)
- PLOD2 (procollagen-lysine,2-oxoglutarate 5-dioxygenase 2)
- DYRK1A (dual specificity tyrosine phosphorylation regulated kinase 1A)
- SLTM (SAFB like transcription modulator)
- LDHA (lactate dehydrogenase A)
- IRS2 (insulin receptor substrate 2)
- LRRFIP2 (LRR binding FLII interacting protein 2)
- SFPQ (splicing factor proline and glutamine rich)
- AKAP13 (A-kinase anchoring protein 13)
- RIC1 (RIC1 partner of RAB6A GEF complex)
- RTN4 (reticulon 4)
- TGFB2 (transforming growth factor beta 2)
- EPB41L2 (erythrocyte membrane protein band 4.1 like 2)
- ZFAND3 (zinc finger AN1-type containing 3)
- VEGFA (vascular endothelial growth factor A)
- TGFBI (transforming growth factor beta induced)
- GPRC5A (G protein-coupled receptor class C group 5 member A)
- ABTB3 (ankyrin repeat and BTB domain containing 3)
- FMNL2 (formin like 2)
- USP12 (ubiquitin specific peptidase 12)
- MYO10 (myosin X)
- HNRNPDL (heterogeneous nuclear ribonucleoprotein D like)
- AKT3 (AKT serine/threonine kinase 3)
- HIVEP2 (HIVEP zinc finger 2)
- LPP (LIM domain containing preferred translocation partner in lipoma)
- DENND2B (DENN domain containing 2B)
- PDIA6 (protein disulfide isomerase family A member 6)
- KDM6A (lysine demethylase 6A)
- RPS7 (ribosomal protein S7)
- ZFP36L1 (ZFP36 like 1 zinc finger CCCH-type)
- EIF4G1 (eukaryotic translation initiation factor 4 gamma 1)
- RPL23 (ribosomal protein L23)
- NCOR2 (nuclear receptor corepressor 2)
- RASA2 (RAS p21 protein activator 2)
- SHB (SH2 domain containing adaptor protein B)
- TNS1 (tensin 1)
- HNRNPH1 (heterogeneous nuclear ribonucleoprotein H1)
- EFHD2 (EF-hand domain family member D2)
- RPS2 (ribosomal protein S2)

Decreased expression (100):
HSPA5 CXCL8 GAPDH VIM RRBP1 FTL HSP90B1 HSPB1 RPS24 PARP14 CAVIN1 HDLBP IGFBP3 PTMA TPT1 ARL6IP1 SCD ARF1 TKT CP SDCBP RPS6 ZC3HAV1 IARS1 TMEM263
LMAN1 VCL GARS1 CANX ACSL4 PKM RIGI SP100 AKR1B1 UBC AHNAK MAP1B ALCAM MTDH COPB1 ACTG1 YWHAZ IFIT2 IRF2BP2 NOLC1 SQSTM1 P4HA2 HSPD1 TUBB RAD21
FUS IFIH1 GCC2 SRP72 HMGB1 RPS5 UGDH CA12 PNRC1 EIF1 CALD1 RPLP1 ARFGEF2 VDAC1 IFI16 LOC112694756 ANXA2 GNAS GDF15 NFE2L2 PALLD GFPT1 CEP350 ZBTB20 LTN1
TAX1BP1 AP2B1 BZW1 ZC3H11A CENPF ZC3H15 BTG1 IFIT3 RPLP0 GOLGB1 TFPI CCT4 CCT8 RAB1A RPS4X FTH1 SEC24D DDX17 RPL28 XAF1 PDE4D GOLGA3 THOC2 RSL1D1 H3-3B

Set: Chlorhexidine (diacetate)_A498
Chlorhexidine (diacetate) perturbation in A498 cell line (Tahoe Therapeutics)
